Organism: Mus musculus
Source: Enrichr library Gene Perturbations from GEO
Set type: genes differentially expressed after knockdown, knockout, mutation or overexpression of the named gene
Resource: http://www.ncbi.nlm.nih.gov/geo/

Up-regulated or higher (395):
1700097N02Rik, A630038E17Rik, Ablim1, Abracl, Acaa2, Acly, Aco2, Actg1, Actr3, Acyp1, Aebp2, Ahcyl1, Aimp1, Akr1a1, Akr1c13, Anapc5, Anp32b, Anxa11, Ap3s1, Apbb1ip, Arf1, Arglu1, Arhgdib, Arl2bp, Arl6ip1,
Arl6ip5, Arpc3, Atox1, Atp1b3, Atp2a3, Atp5c1-ps, Atp5f1a, Atp5f1e, Atp5if1, Atp5mj, Atp5mk, Atp5pf, Banf1, Basp1, Bcl6, Bmal1, Brk1, Btf3, Bud31, Calm1, Capn1, Capn7, Capns1, Cbfb, Cbx4,
Ccndbp1, Ccng2, Cct4, Cct5, Cd2, Cd24a, Cd27, Cd3e, Cd3g, Cd5, Cd53, Cd6, Cd8a, Cd96, Cdc16, Cdc42se1, Chchd3, Chd4, Cherp, Clptm1, Cnbp, Cnn3, Cnot1, Cnpy2, Cog6,
Copa, Cope, Cops6, Cox17, Cox5b, Cox6a1, Cox7a2l, Cox7c, Cpt1a, Crebbp, Crip1, Cript, Ctbp1, Ctdsp2, Ctsl, Cyba, Cyth1, Dazap2, Dcaf12, Dctn6, Ddx39b, Ddx3y, Dgka, Dnaja1, Dnajc8,
Dpm3, Dxo, Dynll1, Edf1, Egr2, Eif1b, Eif2s3y, Eif3c, Eif3d, Eif3g, Eif3j1, Eif3k, Eif4a3, Elob, Emg1, Eno1b, Esd, Ewsr1, Fam107b, Fam120a, Fcf1, Flii, Gapdh, Gas5, Gbp7,
Glrx3, Gm10221, Gm11353, Gm3724, Gm7367, Gnas, Gnb4, Gng5, Gpi1, Grk6, Gsk3a, Gstp1, Gtf2b, Gtpbp4, H2-D1, H2-Q7, H2az2, Hadhb, Hdac1, Hif1a, Hmgn1, Hnrnpd, Hnrnph1, Hnrnpm, Hpcal1,
Hsp90ab1, Hspa8, Hspe1, Iapp, Ier2, Ifi27, Ifi47, Il17ra, Ilrun, Irf9, Itgb2, Itm2a, Itm2b, Itm2c, Jak1, Jtb, Kdm3a, Kif20b, Klf10, Lamp1, Lamtor3, Laptm4a, Lcp2, Ldha, Lef1,
Lgals1, Lgals9, Llgl1, Lonp2, Lrp10, Lsm14b, Lsm4, Lsm7, Lsp1, Lta4h, Ltap1, Ltb, Ly6e, Macf1, Maf1, MARC2, Mdh2, Mdm2, Med12, Mef2d, Micos10, Mir142hg, Mmp12, Mrfap1, Mrpl23,
Mrpl24, Mrpl51, Mrpl52, Mrps17, Msn, Myl12a, Myl12b, Nab2, Ndfip1, Ndufa5, Ndufa7, Ndufa9, Ndufb11, Ndufb2, Ndufb5, Ndufs2, Ndufs5, Ndufs6, Nfatc1, Nfkb1, Nfkbia, Nfu1, Nr4a1, Nrdc, Nsa2,
Nsmce1, Nucleolin, Nudt3, Ociad1, Oga, Ogfr, Or1j21, Pcbp1, Pdha1, Pgk1, Phpt1, Phtf1, Pigx, Pnrc2, Polr2g, Pomp, Ppia, Ppp1r14b, Ppp2r5c, Prdx1, Prkar1a, Prpf6, Prpf8, Psma2, Psma3,
Psma4, Psma6, Psmb3, Psmb6, Psmb8, Psmb9, Psmc2, Ptp4a2, Ptpn1, Ptpn22, Ptprcap, Pttg1ip, Qars1, Qdpr, Rab5c, Rab9, Ramp1, Ran, Rbbp7, Rbm17, Reep5, Retreg1, Rgl2, Rhoh, Rnaset2a,
Rnf10, Rnf145, Rpl10, Rpl10a, Rpl13, Rpl18, Rpl19, Rpl22l1, Rpl23a, Rpl27a, Rpl27a-ps4, Rpl34, Rpl36, Rpl37, Rpl41, Rpl6, Rpl7a, Rpl8, Rps10, Rps17, Rps18-ps6, Rps2, Rps27a, Rps7, Rrp1,
Rsrp1, S100a10, S100a13, Saraf, Sat1, Scarb2, Scd2, Sec16a, Sec61g, Selenot, Selplg, Sem1, Sema4d, Septin7, Sesn1, Sh2d2a, Shisa5, Skic2, Skic8, Smad2, Smarcd2, Smdt1, Snhg6, Snrp1c-ps2, Snrpd2,
Snrpg, Snx3, Snx4, Snx6, Sod1, Spata13, Spcs2, Spg21, Sptbn1, Sqstm1, Srrt, Srsf6, Ssna1, Stmp1, Stx4a, Sumo1, Sumo3, Sun2, Supt4b, Syf2, Tab2, Taf10, Taf9-ps, Tdrp, Tgtp1,
Thumpd1, Thy1, Timm23, Tkt, Tle3, Tmed4, Tmem223, Tmem234, Tmod3, Tmsb10, Tmsb4x, Tnpo2, Tomm7, Top1, Tox4, Tpgs2, Tprg1l, Trappc1, Trav9d-3, Trim21, Tspan32, Tuba1a, Txn1, Txnl4a, Uba7,
Ubb, Ubc, Ube2b, Ube2n, Ube2r2, Ubl5, Ubp1, Uqcr10, Uqcrb, Uqcrh, Uqcrq, Use1, Vrk3, Wdr1, Ybx1, Ywhah, Ywhaz, Zap70, Zfand5, Zfp706

Down-regulated or lower (205):
A4galt Abcc5 Acin1 Ackr2 Actb Adcy6 AI314034 Aopep Arfgap2 Arhgap45 Arhgef1 Arpc4 Atp6v0c Atp6v1g1 Aup1 B4galt1 Bach1 BC005537 BC017643 BC026585 Bcat2 Bcl2l1 Bscl2 Btg2 Cacnb3
Ccnd3 Cd164 Cd4 Cd8b1 Cdca7 Cfl1 Cldn4 Clk1 Clk3 Cmah Coro1a Coro1b Csf1r-ps Ctnnd1 Ctr9 Cyfip2 Dctn5 Ddx3x Defa20 Dhrs1 Dnaaf10 Dnajc15 Dntt Dtx2 Eef1a1
Efna3 Ehmt2 Eif2s3x Elac2 Emp1 Epb41 Erv4 Ets1 Exosc5 Fcho1 Fkbp8 Foxo4 Frmd8 Ftl1-ps2 Gm14326 Gm14632 Gm15772 GM19286 Gm20362 Gmfg Gnb2 Gpr12 Gtf2h4 H2-T13 H2-T18
H2-T22 H2-T3 H2ac6 H3f3a H3f3b Hcfc1r1 Hdac7 Hgs Htra2 Igkv4-72 Immt Inpp4a Irag2 Isoc1 Ist1 Itga6 Jund Kdm6a Krt6b Lbr Lck Ldhb LOC100503923 LOC381765 LOC674800
Lrch4 Ly6c1 Lypla2 Macroh2a1 Mbnl1 Mbtps1 Mef2a Mir686 Mprip Mrpl30 Mxd4 Myb Myh9 Nfatc3 Nsg2 Numa1 Pabpc1 Pcdha12 Pcid2 Pla2g1b Plekhb2 Plgrkt Plk3 Plp2 Ppp1r18
Ppp2r5a Psd Ptma Ptms Ptpre Rac1 Rac2 Rad21 Rag1 Rag2 Rasal3 Rbm39 Retreg2 Rgcc Rgs14 Rmnd5a Rnf141 Rpa3 Rpl21 Rpl28 Rpl37a Rpl5 Rpl7 Rplp0 Rplp1
Rps11 Rps16-ps2 Rps19 Rps24 Rps26 Rps27rt Rps28 Rps3a1 Rps6 Rtn3 Runx1 Samd4b Satb1 Sec11a Septin9 Sf3b1 Sh3gl1 Skp1 Slc6a9 Smarca4 Smc4 Snrpb Socs1 Sp1 Spats2
Sprr2e Stag2 Stx12 Supt5 Supt6 Surf4 Tbxa2r Tcf7 Tcrb-J Tff1 Tln1 Tmem123 Tmem259 Tpi1 Tpt1 Tra2b Trim11 Trim43b Trpc4ap Tuba1c Tubb2a Tubb3 Tubb4a U2af2 Usp25
Xist Ypel3 Ythdc1 Zfp94 Zmiz2

Gene list: TRAC Stimulation ( anti-α-chain (aVα2)) mouse GSE1448 sample 1755
Study: GSE1448
